Gene set: boldine-2148
Species: Homo sapiens
Database: Harmonizome dataset CMAP Signatures of Differentially Expressed Genes for Small Molecules
Set type: small molecule perturbation
Association: gene-small molecule associations by differential expression of gene following small molecule perturbation
Measurement: gene expression by microarray

Increased expression (99):
AAGAB, ADGRL1, AFF3, AGFG2, AKR1C1, ALDH1L1, APAF1, ARHGAP44, ATF7IP, ATXN3, CCDC57, CD200, CDK19, CFLAR, CLEC3B, CLEC4A, CLGN, CPNE7, CPT1A, CPT2, CREM, CYRIA, DIAPH2, DOCK6, DUSP1,
DUSP4, EEF1A2, EPHA1, EPS8L1, EPX, EXT1, EZH1, F12, FABP3, FGF9, FLOT1, GOSR2, GRIK5, H2AX, H2BC10, HLA-DQB2, IDS, IFT140, IQSEC1, ITPKA, KATNB1, KIR3DX1, MADCAM1, MAP7, MAPK11,
MAPK8IP1, MED16, MFAP3, MLXIPL, MRPS12, MRTFB, MTAP, MTARC1, N4BP2L2-IT2, NEK9, NQO1, OLIG2, PADI2, PAPSS2, PDE4DIP, PDP1, PHC1, PPFIBP2, PPP1R12B, PPP1R13B, PPP5C, PTEN, PVR, PYCR3, RAB11FIP3,
RNF25, RPL13P5, RUNDC3A, SETD4, SLC16A4, SLC6A2, SPTAN1, SPTLC2, SSH3, SULT4A1, TAPT1, TMCC2, TNFRSF10D, TULP2, UBR2, VCX2, VSIG10, YTHDC2, ZNF154, ZNF276, ZNF335, ZNF473, ZNF668, ZNF862

Decreased expression (99):
- MAGEH1 (MAGE family member H1)
- OR7E156P (olfactory receptor family 7 subfamily E member 156 pseudogene)
- TRPV6 (transient receptor potential cation channel subfamily V member 6)
- PTCD2 (pentatricopeptide repeat domain 2)
- C6orf47 (chromosome 6 open reading frame 47)
- GPR15 (G protein-coupled receptor 15)
- KCNMB4 (potassium calcium-activated channel subfamily M regulatory beta subunit 4)
- UPB1 (beta-ureidopropionase 1)
- PPP1R3C (protein phosphatase 1 regulatory subunit 3C)
- KLHL28 (kelch like family member 28)
- NEB (nebulin)
- TBC1D19 (TBC1 domain family member 19)
- OTUD3 (OTU deubiquitinase 3)
- MXD3 (MAX dimerization protein 3)
- SLC12A8 (solute carrier family 12 member 8)
- FLVCR2 (FLVCR choline and putative heme transporter 2)
- RNF39 (ring finger protein 39)
- ATAT1 (alpha tubulin acetyltransferase 1)
- SLC68A1 (solute carrier family 68 member 1)
- RAB11FIP5 (RAB11 family interacting protein 5)
- DOK5 (docking protein 5)
- BBC3 (BCL2 binding component 3)
- RRAS (RAS related)
- TAGLN (transgelin)
- TRAF2 (TNF receptor associated factor 2)
- FRMD1 (FERM domain containing 1)
- FMOD (fibromodulin)
- GRINA (glutamate ionotropic receptor NMDA type subunit associated protein 1)
- TSC22D4 (TSC22 domain family member 4)
- TFF2 (trefoil factor 2)
- PGPEP1 (pyroglutamyl-peptidase I)
- DNAAF2 (dynein axonemal assembly factor 2)
- TTC4 (tetratricopeptide repeat domain 4)
- HDAC7 (histone deacetylase 7)
- KLK5 (kallikrein related peptidase 5)
- SLC67A1-AS (SLC67A1 antisense RNA)
- FBP1 (fructose-bisphosphatase 1)
- SYNC (syncoilin, intermediate filament protein)
- EXOSC1 (exosome component 1)
- KIFC1 (kinesin family member C1)
- UNC119 (unc-119 lipid binding chaperone)
- SLC35F6 (solute carrier family 35 member F6)
- PLCB3 (phospholipase C beta 3)
- LATS1 (large tumor suppressor kinase 1)
- KLF1 (KLF transcription factor 1)
- PADI1 (peptidyl arginine deiminase 1)
- SIGLEC15 (sialic acid binding Ig like lectin 15)
- CEP170B (centrosomal protein 170B)
- EPHA4 (EPH receptor A4)
- SLC9A1 (solute carrier family 9 member A1)
- RASAL1 (RAS protein activator like 1)
- SPATA20 (spermatogenesis associated 20)
- ENTPD5 (ectonucleoside triphosphate diphosphohydrolase 5)
- PRR14L (proline rich 14 like)
- FOSL1 (FOS like 1, AP-1 transcription factor subunit)
- GSTT1 (glutathione S-transferase theta 1)
- GABRB2 (gamma-aminobutyric acid type A receptor subunit beta2)
- CAPN5 (calpain 5)
- TCN1 (transcobalamin 1)
- TBC1D17 (TBC1 domain family member 17)
- GNL3LP1 (G protein nucleolar 3 like pseudogene 1)
- TMEM212 (transmembrane protein 212)
- EDAR (ectodysplasin A receptor)
- PCYT2 (phosphate cytidylyltransferase 2, ethanolamine)
- DDRGK1 (DDRGK domain containing 1)
- A2M (alpha-2-macroglobulin)
- CTAGE9 (CTAGE family member 9)
- GRPR (gastrin releasing peptide receptor)
- ZBTB6 (zinc finger and BTB domain containing 6)
- FLT4 (fms related receptor tyrosine kinase 4)
- GABRR2 (gamma-aminobutyric acid type A receptor subunit rho2)
- PIPOX (pipecolic acid and sarcosine oxidase)
- GRIP2 (glutamate receptor interacting protein 2)
- SLC6A13 (solute carrier family 6 member 13)
- SNAI1 (snail family transcriptional repressor 1)
- WDR4 (WDR4 tRNA N7-guanosine methyltransferase non-catalytic subunit)
- RAB3IL1 (RAB3A interacting protein like 1)
- COPZ2 (coat protein complex I subunit zeta 2)
- TAF15 (TATA-box binding protein associated factor 15)
- MOB3B (MOB kinase activator 3B)
- P2RY1 (purinergic receptor P2Y1)
- H4C4 (H4 clustered histone 4)
- PRICKLE3 (prickle planar cell polarity protein 3)
- MAP3K7CL (MAP3K7 C-terminal like)
- BICRA (BRD4 interacting chromatin remodeling complex associated protein)
- APOBEC2 (apolipoprotein B mRNA editing enzyme catalytic subunit 2)
- GLI3 (GLI family zinc finger 3)
- STAT5A (signal transducer and activator of transcription 5A)
- SLC12A7 (solute carrier family 12 member 7)
- TRAPPC14 (trafficking protein particle complex subunit 14)
- CHRNB1 (cholinergic receptor nicotinic beta 1 subunit)
- ZNF623 (zinc finger protein 623)
- SPACA9 (sperm acrosome associated 9)
- USB1 (U6 snRNA biogenesis phosphodiesterase 1)
- NPFFR1 (neuropeptide FF receptor 1)
- TRPV1 (transient receptor potential cation channel subfamily V member 1)
- H2AC8 (H2A clustered histone 8)
- GSTA4 (glutathione S-transferase alpha 4)
- F5 (coagulation factor V)
